# CPC006 HA1E 6H-dl-pdmp-64.0

Organism: Homo sapiens
Source: Enrichr library LINCS L1000 Chem Pert
Set type: genes differentially expressed after treatment with a drug or compound
Resource: https://clue.io/

Up-regulated or higher (59):
ABCA4, ADAM23, ADH5, ASRGL1, ATAD2, BBLN, BIRC2, C2CD5, C5, CA12, CACYBP, CAPRIN1, CAT, CBFA2T2, CCDC144A, CCL25, CD3E, CDH3, CEP76, CHRDL1, CIZ1, CLPX, CLTA, COL1A1, CORIN,
CPD, CTF1, CXCL11, DRD2, DSG2, DYNC2LI1, ERG28, FBXO9, FLJ42627, GNB5, GRN, INVS, JUN, MNAT1, NAXD, NKAPD1, NOTCH1, OAS1, PAX4, PHKA1, PLCE1, PLPBP, PLS1, PRAF2, PTK2B,
RBM15B, RNF34, SNCA, SPINK2, TANK, TLCD3A, UNC93B1, USP15, ZNF329

Down-regulated or lower (19):
RGS2, LPGAT1, ITPR1, XBP1, C11orf71, NOP14-AS1, MYO1F, RAC2, HOXA10, EXO5, EED, CASKIN2, GFRA2, NOLC1, ARID5B, PRCP, ECEL1, TSKU, CCDC59
